# CPC011 VCAP 24H-cerivastatin na-10.0

Organism: Homo sapiens
Source: Enrichr library LINCS L1000 Chem Pert
Set type: genes differentially expressed after treatment with a drug or compound
Resource: https://clue.io/

Up-regulated or higher (107):
- BMP10 (bone morphogenetic protein 10)
- CALU (calumenin)
- CDS2 (CDP-diacylglycerol synthase 2)
- ABHD5 (abhydrolase domain containing 5, lysophosphatidic acid acyltransferase)
- GPR12 (G protein-coupled receptor 12)
- EPPK1 (epiplakin 1)
- EPOR (erythropoietin receptor)
- NOSIP (nitric oxide synthase interacting protein)
- CROCC (ciliary rootlet coiled-coil, rootletin)
- ACBD3 (acyl-CoA binding domain containing 3)
- AJAP1 (adherens junctions associated protein 1)
- MSH6 (mutS homolog 6)
- MIR9-1HG (MIR9-1 host gene)
- NPEPL1 (aminopeptidase like 1)
- LRP3 (LDL receptor related protein 3)
- PROS1 (protein S)
- SSTR4 (somatostatin receptor 4)
- ADH5 (alcohol dehydrogenase 5 (class III), chi polypeptide)
- CBFA2T2 (CBFA2/RUNX1 partner transcriptional co-repressor 2)
- CDC20 (cell division cycle 20)
- ARIH1 (ariadne RBR E3 ubiquitin protein ligase 1)
- SLC14A2 (solute carrier family 14 member 2)
- ETS2 (ETS proto-oncogene 2, transcription factor)
- KCNF1 (potassium voltage-gated channel modifier subfamily F member 1)
- STX1A (syntaxin 1A)
- GREM1 (gremlin 1, DAN family BMP antagonist)
- CTTN (cortactin)
- CLPX (caseinolytic mitochondrial matrix peptidase chaperone subunit X)
- GNB5 (G protein subunit beta 5)
- NAXD (NAD(P)HX dehydratase)
- GPR135 (G protein-coupled receptor 135)
- RAD23A (RAD23 nucleotide excision repair protein A)
- PTGER4 (prostaglandin E receptor 4)
- MTERF3 (mitochondrial transcription termination factor 3)
- HEXA (hexosaminidase subunit alpha)
- CLTA (clathrin light chain A)
- PKLR (pyruvate kinase L/R)
- BAZ2A (bromodomain adjacent to zinc finger domain 2A)
- BABAM1 (BRISC and BRCA1 A complex member 1)
- DNAJC6 (DnaJ heat shock protein family (Hsp40) member C6)
- EP400 (E1A binding protein p400)
- RPL39L (ribosomal protein L39 like)
- DAPK1 (death associated protein kinase 1)
- PCNX4 (pecanex 4)
- EPS15L1 (epidermal growth factor receptor pathway substrate 15 like 1)
- ABL1 (ABL proto-oncogene 1, non-receptor tyrosine kinase)
- KRTAP2-4 (keratin associated protein 2-4)
- CAPN9 (calpain 9)
- DLGAP1 (DLG associated protein 1)
- INTS3 (integrator complex subunit 3)
- CYP51A1 (cytochrome P450 family 51 subfamily A member 1)
- HLTF (helicase like transcription factor)
- CDC25B (cell division cycle 25B)
- SCAND1 (SCAN domain containing 1)
- BATF (basic leucine zipper ATF-like transcription factor)
- APPBP2 (amyloid beta precursor protein binding protein 2)
- NOTCH1 (notch receptor 1)
- ARHGAP28 (Rho GTPase activating protein 28)
- CHCHD7 (coiled-coil-helix-coiled-coil-helix domain containing 7)
- SPP1 (secreted phosphoprotein 1)
- ATP9A (ATPase phospholipid transporting 9A)
- CDK2 (cyclin dependent kinase 2)
- GMNN (geminin DNA replication inhibitor)
- CLDN15 (claudin 15)
- ADK (adenosine kinase)
- EPRS1 (glutamyl-prolyl-tRNA synthetase 1)
- CLCN7 (Cl-/H+ antiporter 7)
- CFAP45 (cilia and flagella associated protein 45)
- CPNE1 (copine 1)
- C6orf47 (chromosome 6 open reading frame 47)
- MOG (myelin oligodendrocyte glycoprotein)
- BAX (BCL2 associated X, apoptosis regulator)
- ANKRA2 (ankyrin repeat family A member 2)
- SPAG7 (sperm associated antigen 7)
- IFT122 (intraflagellar transport 122)
- TRIM13 (tripartite motif containing 13)
- GHR (growth hormone receptor)
- CRK (CRK proto-oncogene, adaptor protein)
- CNTLN (centlein)
- HCCS (holocytochrome c synthase)
- CACYBP (calcyclin binding protein)
- CHRND (cholinergic receptor nicotinic delta subunit)
- DNAJC9 (DnaJ heat shock protein family (Hsp40) member C9)
- SOX11 (SRY-box transcription factor 11)
- BCKDHB (branched chain keto acid dehydrogenase E1 subunit beta)
- EIF1AX (eukaryotic translation initiation factor 1A X-linked)
- HTR5A (5-hydroxytryptamine receptor 5A)
- HLF (HLF transcription factor, PAR bZIP family member)
- STK10 (serine/threonine kinase 10)
- RPA1 (replication protein A1)
- DMWD (DM1 locus, WD repeat containing)
- APBA1 (amyloid beta precursor protein binding family A member 1)
- CHRDL1 (chordin like 1)
- ANGEL2 (angel homolog 2)
- CASQ2 (calsequestrin 2)
- SORBS3 (sorbin and SH3 domain containing 3)
- IKBKE (inhibitor of nuclear factor kappa B kinase subunit epsilon)
- CTSE (cathepsin E)
- CDH3 (cadherin 3)
- CIZ1 (CDKN1A interacting zinc finger protein 1)
- ADCY9 (adenylate cyclase 9)
- CDHR1 (cadherin related family member 1)
- C1orf35 (chromosome 1 open reading frame 35)
- CHMP2B (charged multivesicular body protein 2B)
- CRISP3 (cysteine rich secretory protein 3)
- CA12 (carbonic anhydrase 12)
- REEP4 (receptor accessory protein 4)

Down-regulated or lower (98):
ABCC6, ABCC8, ADCY1, ADGRE3, ADRA1A, ADSS2, AGGF1, AKAP13, AKT1, ALDH7A1, AMBRA1, AMD1, ANGPTL4, ANO10, ARL1, ATP6AP2, ATP6V1D, AURKA, BCL6, BMAL1, BNC2, BZW1, CAPN3, CAPZB, CCDC144A,
CCND2, CCNF, CDC16, CDKN2D, CENPN, CES3, CHST3, CMA1, CNOT4, COX7C, CPA2, CYLD, DNASE2, DUSP3, DYRK2, EED, EIF4EBP1, ELSPBP1, EPB41L1, EXOSC5, EXT1, FCAR, FOLH1, GABRG2, GP2,
GPX7, GRK6, GUCY1A2, H2AC4, HTR2C, IKBKE, IL16, IL27RA, INTS9, IQGAP1, KAZN, KCNK15, KCTD14, KLHDC3, KLHDC4, KRTAP9-9, KSR1, LDAH, LHCGR, LILRB3, LSM14A, MAPRE3, NAV2, NFIB, NOC2L,
NOP14-AS1, NPY, NR0B1, NR0B2, NR4A2, NRP1, PAFAH1B3, PAK4, PLS1, PPP2R5D, RASA1, RRN3, SPICE1, SRCAP, TASOR, TGFBR2, TIMM17B, TIMP3, TRAM2, UBE2A, WASHC3, WBP1L, ZNF821
